Set: BRD-A11702965_230752_SKB_24.0_h_10.0_um
Species: Homo sapiens
Database: Harmonizome dataset LINCS L1000 CMAP Signatures of Differentially Expressed Genes for Small Molecules
Set type: small molecule perturbation
Association: gene-small molecule associations by differential expression of gene following small molecule perturbation
Measurement: gene expression by L1000 assay

Increased expression (64):
- 1060P11.3
- ACKR3 (atypical chemokine receptor 3)
- ADAT1 (adenosine deaminase tRNA specific 1)
- APOB (apolipoprotein B)
- ARHGAP32 (Rho GTPase activating protein 32)
- CA12 (carbonic anhydrase 12)
- CASP2 (caspase 2)
- CCL20 (C-C motif chemokine ligand 20)
- CES1 (carboxylesterase 1)
- CHI3L1 (chitinase 3 like 1)
- CLIC3 (CLIC family member 3)
- CLU (clusterin)
- COL18A1 (collagen type XVIII alpha 1 chain)
- COL6A1 (collagen type VI alpha 1 chain)
- CRABP1 (cellular retinoic acid binding protein 1)
- CTSV (cathepsin V)
- CTSZ (cathepsin Z)
- CXCL10 (C-X-C motif chemokine ligand 10)
- CYP27B1 (cytochrome P450 family 27 subfamily B member 1)
- EGFL6 (EGF like domain multiple 6)
- EIF2S3 (eukaryotic translation initiation factor 2 subunit gamma)
- EML3 (EMAP like 3)
- ENPP2 (ectonucleotide pyrophosphatase/phosphodiesterase 2)
- FABP6 (fatty acid binding protein 6)
- FGFR3 (fibroblast growth factor receptor 3)
- H1-2 (H1.2 linker histone, cluster member)
- HCAR3 (hydroxycarboxylic acid receptor 3)
- HNRNPL (heterogeneous nuclear ribonucleoprotein L)
- ID4 (inhibitor of DNA binding 4)
- IFITM1 (interferon induced transmembrane protein 1)
- IGF2BP3 (insulin like growth factor 2 mRNA binding protein 3)
- IL2RG (interleukin 2 receptor subunit gamma)
- IQGAP1 (IQ motif containing GTPase activating protein 1)
- KRT16 (keratin 16)
- KRT4 (keratin 4)
- LEF1 (lymphoid enhancer binding factor 1)
- LRRFIP1 (LRR binding FLII interacting protein 1)
- LTBP1 (latent transforming growth factor beta binding protein 1)
- MAGEA3 (MAGE family member A3)
- MAGEA6 (MAGE family member A6)
- MEIS1 (Meis homeobox 1)
- MMP1 (matrix metallopeptidase 1)
- MMP12 (matrix metallopeptidase 12)
- MMP9 (matrix metallopeptidase 9)
- NDRG1 (N-myc downstream regulated 1)
- NTS (neurotensin)
- ORM1 (orosomucoid 1)
- PCK1 (phosphoenolpyruvate carboxykinase 1)
- PERP (p53 apoptosis effector related to PMP22)
- PIM1 (Pim-1 proto-oncogene, serine/threonine kinase)
- RGS5 (regulator of G protein signaling 5)
- ROBO1 (roundabout guidance receptor 1)
- SCARB2 (scavenger receptor class B member 2)
- SERPINA1 (serpin family A member 1)
- SERPING1 (serpin family G member 1)
- SLC11A2 (solute carrier family 11 member 2)
- SLC16A1 (solute carrier family 16 member 1)
- SPARCL1 (SPARC like 1)
- STC1 (stanniocalcin 1)
- TDO2 (tryptophan 2,3-dioxygenase)
- TMSB15A (thymosin beta 15A)
- TWIST1 (twist family bHLH transcription factor 1)
- VSNL1 (visinin like 1)
- ZBED2 (zinc finger BED-type containing 2)

Decreased expression (90):
MARCKS, CDKN1A, CDV3, TSPO, DDIT4, BIN1, CX3CR1, NOTCH1, GYG1, ABCF3, G3BP1, TXNDC9, FHL2, STOM, WSB2, TRIM8, RNF167, GNAS, ARHGEF2, CTBP2, APOD, RNF114, RPL37A, NR2F2, MAGED1,
RPS11, SNRPE, NUP62, DNAJA1, EIF5A, NXN, ANK2, AK1, ARMCX2, JPT1, ADSL, SLC16A3, LTF, NRN1, SRPX, MYH3, SEPTIN9, EIF3F, NOP56, MYBPC1, GPX1, TIPARP, POPDC3, UROD, MACF1,
PTX3, SNRPB2, BASP1, DUSP4, CDC25B, RAE1, RPS4Y1, ATG3, FOXO3, YTHDF1, USP22, FABP7, ATF4, TCN1, CRK, GDF15, VCAN, ZDHHC7, TNPO1, SEMA4C, RPL27A, ENC1, GRSF1, EIF4EBP1, TXLNA,
ANXA3, FPGS, TGFBR2, EIF2S2, APEX1, GDI2, KLF4, RPL38, YWHAE, MAP1B, HMOX1, PCNA, ANXA6, HSPA8, BLCAP
